Organism: Homo sapiens
Source: Harmonizome dataset LINCS L1000 CMAP CRISPR Knockout Consensus Signatures
Set type: gene perturbation
Association: gene-gene associations by differential expression of gene A following perturbation of gene B
Measurement: gene expression by L1000 assay

Increased expression (250):
CXCL8, TM4SF1, PITX3, DEFB1, PEG3, GPM6B, LCN2, SLPI, IFIT1, S100P, DHRS2, TYRP1, TGFBR2, PEG10, PI3, FABP7, CRYAB, KLK10, ANXA1, SSBP2, TFPI2, GLOD4, KRT14, IL6ST, ARID4A,
TACSTD2, IFI44L, CCL20, SRPX, KLK6, SGCE, CSRP3, FCGBP, MRPS16, DDX11, IFI44, KRT23, MAL, FXYD3, WASHC4, S100A7, GPM6A, KLK7, TMEM100, KCTD12, SLC2A3, KRT5, OXA1L, TRIM29, CHPT1,
CCDC6, ID3, SOX9, CDC42, AZIN1, MUC16, GABRP, ANK2, OSBPL1A, MT1HL1, DKK1, WDR7, RIPK2, ZIC1, SNHG32, RNASET2, KYNU, KLK8, MT1E, NRN1, POPDC3, NT5E, KLK11, MAP1LC3B, DIRAS3,
ARMCX2, ANXA3, IFI27, CLDN10, HOMER1, ZDHHC6, PLK2, CAPN3, F2RL1, MT1F, CANX, HSPD1, PAK1, NFIB, MX1, GASK1B, TNFAIP3, HAL, PADI2, ADO, GNAS, PRPF4, HTRA1, TCN1, GAP43,
SFRP1, MT1H, SVIL, SH3YL1, OAS2, ZNF586, PTGER4, SORL1, ZNF706, DLST, ZFP36L2, ISG15, SERPINB2, SCG5, PRNP, HACD3, PHLDA1, CYBA, C7, ITM2A, DAZAP2, FABP5, TSPAN31, RGCC, ITPRID2,
ENDOD1, COG5, ACTA2, FXYD5, NAV3, CLIC5, EXOC5, CXCL5, AP1S1, WIPI1, SH3BGR, GOT1, OGA, SOX10, DEPTOR, AP1S2, ABCG2, EIF5, SCGB2A1, PMP2, FZD3, ADAMTS5, FLRT3, NRCAM, ANK3,
TENT5A, DEFA4, ATP5MC2, RPRD1A, IFIT3, MACIR, PDIA3, GNA13, MT2A, MYBPC1, MT1X, PDGFC, SNCA, ADD3, KLF6, PLP1, SLC12A2, ARHGEF3, PLLP, BCAS1, KLK5, TMEM230, RDX, FAR2, LCP1,
ELF1, DOK5, FGFR1, MPO, YWHAZ, CLEC11A, KPNA4, KLF4, HSPA1A, TRAM1, F3, NQO1, GMFG, TM9SF3, BBOX1, SCGB2A2, PTP4A1, OSMR, PTPRZ1, ALG8, F8, ARMCX1, ARHGEF6, MCL1, NOLC1,
DNAJB1, FGF1, LAMC2, CXCL12, HEY1, LGALS3BP, MAOB, LGALS3, KLHL24, CTTN, RARRES1, ID4, MMP7, PMAIP1, OPTN, MYO1C, CPD, ZMYND11, S100A11, CCNG1, ZNF91, XIC, PPARG, PHYH, SRGN,
EVI2A, EIF3F, SERPINA5, IRS2, PNO1, FHIT, SOSTDC1, GSTM3, PCYOX1L, KLHDC8A, IPO7, PRKCA, ARG1, RPS26, TSPAN7, COLEC11, GHITM, SERINC3, SCAMP1, NARS1, ZMAT3, SSR1, TUBB2A, FKBP10, PALMD

Decreased expression (248):
FASN, CXCL9, SLC6A8, ENPP2, GZMA, FGFR3, CD8A, CCL19, IDO1, CLU, MAP7, TPSAB1, CHKB, MS4A1, COMP, TSPAN13, GZMB, CD40, PRF1, GREM1, GZMK, NKG7, MMP9, ADCY1, PTK2,
TMEM176B, CXCL13, AKT1, SERPING1, GPNMB, PMP22, GZMH, SELENBP1, RGS13, SRC, LSS, CST7, KLRK1, APOBEC3G, FBLN1, SREBF1, PRKCZ, SERPINB9, SPOCK1, C1R, SYNGR3, ABCC4, SPON2, PLA2G7, THOC6,
GNLY, SCD, JCHAIN, KRT18, ARNT2, CILP, CCL5, CACNA2D2, CDC42BPB, ADAMDEC1, FZD5, POU2AF1, CYFIP2, LYZ, ISYNA1, CASP2, BMP4, IGFBP2, SDC1, MERTK, TGM2, PLK1, HSD11B1, ITPR3, C1QA,
ACTN4, ADM, SEMA3F, RNASE1, IL7R, SCGB1A1, AIM2, ALDH2, TGFB1, MET, FBLN2, FAM13A, GRINA, PNKP, LPCAT1, GTF3C1, ASPN, GNG10, FABP6, GSTA1, CBX6, ABCA2, STK39, STXBP2, RBPMS,
EPHB2, SEPTIN10, C1S, TBC1D16, PTGS2, PTGIS, KRAS, MTCL1, ENO2, DSE, CFH, SLAMF7, HPGD, CD81, ACKR3, RNF19B, RAPSN, PAX5, C2CD5, PLA1A, CYB5A, SMARCB1, ARID1A, DCAF15, FUCA1,
SAMSN1, SLCO4A1, FADS1, PRODH, ESPL1, PLXNB2, CPA3, ITGA7, TBCD, HNRNPL, AOC3, IL2RB, TRAF5, FSTL1, JPT2, RARRES2, MFAP2, SLC29A1, ELN, ALDH1A1, CENPM, SFTPD, RABEP2, SFTPB, IL7,
TRMT11, BCAT2, KDM5D, SQLE, CXCL14, BGN, TBC1D9, TMSB15A, EPS8L2, SOCS1, EML3, DHCR24, FKBP11, LIMCH1, GBP1, SCAMP4, LDOC1, GRB14, TENT4A, BRD4, EVL, UXT, PMF1, CNOT4, KLRF1,
SERPINI1, TRIM13, XCL1, CCL4, FIS1, FPGS, CD38, ORC1, PLXNA1, CORO1B, SAFB2, GCH1, SH3BGRL, DDAH1, MTA1, VPREB3, PDLIM7, CRISPLD2, GLB1L2, CEACAM5, SLC25A1, SFTPA2, CDC34, HMGN3, HOOK2,
MCOLN1, FOXF2, CNOT3, CSF2RB, ATP6V1D, SLC4A2, IGFBP6, TIMM13, INTS1, SDC3, ATP10D, TARP, OSBPL10, RAMP1, CR2, PLXNC1, USP7, MGRN1, SKIC2, MYO6, RHOB, KLRD1, SERPINB6, LCK, RAB20,
GNG12, PLA2G2A, RETREG1, PRRC2A, FZD2, RGS5, MMP12, GALNT11, HDAC1, CBX1, TMT1A, AKAP7, C1QB, SPARCL1, HILPDA, FARP1, ACACA, RAB26, PFKFB3, AKR1B1, KIAA0930, CALR, DNMT1

Gene list: LAMB3
laminin, beta 3. The product encoded by this gene is a laminin that belongs to a family of basement membrane proteins. This protein is a beta subunit laminin, which together with an alpha and a gamma subunit, forms laminin-5. Mutations in this gene cause epidermolysis bullosa junctional Herlitz type, and generalized atrophic benign epidermolysis bullosa, diseases that are characterized by blistering of the skin. Multiple alternatively spliced transcript variants that encode the same protein have been found for this gene. [provided by RefSeq, Jul 2008] (NCBI Entrez Gene Database, 3914)
Link: https://ncbi.nlm.nih.gov/gene/3914
